nicotinamide riboside 439924 mouse GSE62194 sample 3470
Mus musculus, Enrichr library Drug Perturbations from GEO

Study: GSE62194
Set type: genes differentially expressed after treatment with a drug or compound
Resource: http://www.ncbi.nlm.nih.gov/geo/

Up-regulated or higher (350):
1700088E04Rik, 1700102P08Rik, Abcg8, Adamts16, Agpat3, Ahsa1, Ahsp, AI467606, Alas2, Alkbh4, Alkbh5, Angpt2, Angptl4, Ankub1, Ano2, Aox3, Apoc1, Arap3, Arhgap18, Atp10a, B4galt2, B4galt7, BC048546, Bcl11b, Bcl9,
Bglap2, Bnip5, Bud31, Hpca, Calml4, Camp, Cav1, Cbx8, Ccdc66, Ccm2, Cct2, Cdc50b, Cenps, Cetn2, Cfap161, Chodl, Chpf, Cldn2, Clec2d, Clxn, Cnih3, Coa6, Cog4, Col9a2, Cox8b,
Cp, Cpne4, Crebrf, Crhbp, Dcaf13, Dcn, Dctd, Ddc, Ddost, Defb11, Dgcr2, Dhrs13, Dhx8, Disp1, Dlgap1, Dlk1, Dnai4, Dnajb13, Dus2, Dusp1, Dynll1, Dynlrb2, Dzip1, E2f2, Ecrg4,
Eed, Efhc2, Egr4, Eif3h, Eif4ebp1, Emcn, Emilin1, Enc1, Eomes, Ephx2, Epop, Ero1b, Exo5, Exoc6, Ezr, Fam117a, Fam177a, Fam216b, Fggy, Fibcd1, Fmo1, Fnbp1l, Fos, Foxc1, Foxq1,
Frat2, Frmd8, Fut1, Fut4, Gabrg1, Gal, Gcnt1, Rgs16, Gfm2, Gh, Glra2, Gm14325, Gng5, Gopc, Got1l1, Gpd2, Gper1, Gpr17, Gpr180, Gpx8, Grm8, Gypa, H3c6, H4c6, Hace1,
Hal, Has3, Hbb-bt, Hic1, Hmgcs2, Hps6, Hsp90b1, Hspa12b, Hspa1a, Hspb1, Hspe1, Htr5b, Iah1, Icam1, Ifit1, Igfbp4, Il2rb, Inhba, Inmt, Inpp4b, Inpp5d, Insm1, Iqcc, Irgc, Isg20,
Kank1, Katnb1, Kctd4, Klf2, Klf5, Lcn2, Lenep, Leo1, Lhx9, Lin7c, Lmo3, Lsm10, Ltf, Macrod2, Map2k1, Map3k11, Mcm6, Mea1, Meaf6, Med11, Med21, Mertk, Mfsd2a, Mgarp, Mgp,
Mib1, Micos13, Mkx, Mmp19, Mns1, Mrpl57, Mrps2, Mthfd1, Mthfd2, Mtrf1l, Nars2, Ncald, Ncam2, Ncoa4, Ndfip2, Ndufaf3, Ndufb9, Nfkbid, Ngfr, Nkiras2, Nlgn3, Nopchap1, Nostrin, Npy, Nqo2,
Nr4a2, Nrarp, Nrgn, Nudt10, Opn3, Or9g4, Otx1, P2ry1, P4ha3, Pank1, Parp3, Pcnx4, Pcolce2, Pdcd11, Pdgfrb, Pglyrp1, Phlda1, Pik3ca, Pla2g6, Plin4, Plscr2, Plxdc1, Pmvk, Polr2k, Pou4f1,
Ppp2r2b, Prcc, Prkca, Prkg2, Prl2c4, Prr7, Prss35, Psmc3ip, Psmd6, Pstpip1, Pth2, Ptprb, Ptprt, Purg, Qpct, Rab11a, Rad1, Rad51c, Rbp1, Rdh10, Rdh12, Rem2, Rilpl2, Riox1, Rln3,
Rprm, Rsad2, Rsph1, Rxfp3, S100a11, S100a13, S100a8, S100a9, Sac3d1, Sash1, Scarb2, Sdhaf3, Serpini1, Sertad3, Sertm1, Sfrp1, Six2, Slc10a4-ps, Slc16a6, Slc27a2, Slc39a10, Slc4a1, Slc7a14, Sln, Smco3,
Smoc1, Sostdc1, Sox13, Sox18, Sparcl1, Speer6-ps1, Spink1, Spry4, Srarp, Srr, Srrd, St13, St3gal4, Stard3, Steap1, Stk32c, Stk40, Stx1a, Sult1a1, Syt13, Syt5, Tac1, Tada1, Tbc1d19, Tfap2d,
Th, Thap4, Thbd, Thop1, Tjp2, Tmem184c, Tmem254, Tmem267, Tmem91, Tnfaip8, Tnni2, Tnnt1, Tomm40, Tor4a, Tpd52l1, Tph2, Tpra1, Trappc2b, Treml1, Trh, Trim10, Ttc12, Uba3, Ube2a, Ube2l6,
Uchl3, Unc13b, Utp6, Vgf, Vps36, Wdr18, Wdr6, Zbtb41, Zbtb7c, Zc3hav1, Zcchc12, Zfhx4, Zfp101, Zfp169, Zfp467, Zfp536, Zfp58, Zfp710, Zfp738, Zfr, Zfyve16, Zfyve19, Zhx2, Znrf1, Zswim5

Down-regulated or lower (250):
1700129C05Rik, Actb, Actl7b, Actr1a, Adap2, Agrn, Akap8l, Aldoc, Angptl7, Antkmt, App, Appl2, Arhgap22, Arrdc2, Asgr2, Atp1a1, Atp1b1, Atp2a2, Atp5f1b, Atp5if1, Atp5mc3, Rad54l, BC029214, Bcas1, Bcl6,
Bpifa1, C4b, Cacna1a, Cacng1, Calm3, Caln1, Camk2b, Cbln1, Ccl21a, Ccl21b, CCL21C, Ccl3, Cd5l, Cd81, Cdk2ap1, Cend1, Ch25h, Chchd10, Cirbp, Ckap5, Ckb, Cldn11, Cnot6, Col5a1, Col6a2,
Cox4i1, Cpa1, Cplx1, Cpne9, Cspg5, Cstad, Ctse, Cxcl11, Dbp, Dcaf15, Dgkg, Diras2, Dnttip1, Ebf1, Eda, Eef1a2, Eif3f, Eif4h, Enpp6, Ercc2, Erdr1x, Exoc3l, F3, Fam131b, Fat2,
Fbrsl1, Fbxw11, Fgf4, Fjx1, Fn3krp, Fndc10, Foxo4, Fth1, Garnl3, Gars1, Gbx2, Gcg, Gla, Glg1, Glt1d1, Gm20736, Gm2a, Gm5142, Gm6548, Gm7609, Gmnc, Gng13, Grin2c, Grina, Gtf2b,
H2-Ab1, H2-Eb1, H2-M9, H2-Q8, H3f3b, Hba-a1, Hcn2, Hdgfl2, Hivep2, Hmgcs1, Hormad1, Hoxa5, Hoxb4, Hoxb5, Hoxb6, Hp1bp3, Hspa12a, Ifi27l2a, Bri3, Itpr1, Kif1c, Klf9, Klk1b1, Krt85, Laptm5,
Lpl, Lst1, Lypd1, Maf1, Magea9, Map3k3, Mbd3, Mcpt8, Mefv, Mep1a, Mif, Cblif, Mmp23, Mrps24, Mrps34, Mt1, Mag, Psap, Mxd3, Mybpc3, Ncor1, Ndufa10, Ndufa13, Ndufb8, Ndufv1, Nfib,
Nfkbia, Nisch, Nrbp2, Nrep, Nxph2, Oas1a, Opalin, Or11j4, Or13n4, Or2h1, Or52z12, Or5b104, Or5h18, Pabpn1, Pard6g, Parl, Paxip1, Pcp2, Plekhb1, Pllp, Plp1, Ppp2ca, Pptc7, Prap1, Mbp,
Prkacb, Prnp, Psmb1, Psmd4, Pvalb, Pyy, Rab3a, Rabac1, Reg2, Rnaset2b, Rnf208, Rpl3, Rpl41, Rplp1, Rps20, Rps6ka1, Sbk1, Sbspon, Scamp1, Serpinb1b, Sgk1, Sh3tc2, Slc1a3, Slc22a8, Slc36a2,
Smarcd2, Smim19, Snrnp70, Snx6, Speer5-ps1, Spg21, Spop, Sppl3, Sptb, Srsf5, Stag3, Stard4, Stk32a, Taar7f, Tapt1, Tas2r120, Tas2r126, Tent5b, Thy1, Tlcd4, Tle2, Tlr3, Tmbim6, Tmed6, Tmem145,
Tmem65, Tob2, Tprn, Tpst1, Trir, Trmt9b, Tuba1b, Tut7, Ubb, Ubb-ps, Ubl4b, Ubn2, Ugt2b38, Vamp5, Vcp, Vmn1r35, Vps72, Washc2, Wbp2, Xlr4a, Zfp53, Zfp639, Zfr2, Zic1
